Gene list: CGP-12177
Species: Homo sapiens
Database: Enrichr library LINCS L1000 Chem Pert Consensus Sigs
Set type: genes differentially expressed after treatment with a drug or compound
Resource: https://maayanlab.cloud/sigcom-lincs/#/Download

Up-regulated or higher (240):
MYBPC2, RHOBTB3, CD320, LYST, PGAP3, PODXL, CRISP3, YKT6, CCL21, MLC1, TPCN1, DES, FCER2, PDPK1, KCTD12, RGS1, FRY, ATP8A1, INPP5A, DST, MB, NUAK1, GPD1L, ITGAM, STC1,
RBFOX2, LRBA, GALNT3, ACAP1, GTF2IRD1, PDGFRA, NDRG3, DUSP10, TPSB2, HNRNPH3, PDLIM3, G0S2, TBC1D4, LYPD1, PLN, PHTF2, STAP2, DNAJA1, ZCCHC14, ZNF652, AKR7A2, ADARB1, MDC1, MAGEA12, RELN,
COL16A1, DICER1, ANKRD27, MAGEA3, COL1A2, FCGR2B, KDM3B, PFKP, CTSA, SASH3, TBC1D16, LGR5, TMEM164, MICAL2, CYTH1, ITGB2, FCGR2C, AUTS2, DNAAF5, ABCC3, EHMT2, ST18, GSDMB, PMP22, IL1B,
ACP5, AKR1B1, TUG1, RAMP1, TGFBI, BST2, NAV3, LTBP1, RNF167, CDC42EP3, FZD2, TMEM147, SLC37A4, FXYD5, TARP, MLPH, UBE3B, PUDP, TPSAB1, ACTG2, MEIS1, TNNC2, KLHL23, TPM1, SPARCL1,
MYO1F, MPRIP, SGK1, CCNB2, HSPB8, TNFSF13, TAGLN, CRH, ITM2A, SMC1A, TNC, ESPL1, ACTA1, ZMIZ1, KANK2, HLA-DPA1, CUX1, LAT2, PRUNE2, DENND4B, CCL19, STEAP3, CXCL13, NBPF10, FILIP1L,
GPATCH8, ZIC1, HSPA8, STARD3, UBE2C, PSRC1, WT1, VCL, JMJD6, HLA-DQB1, IRF8, MICAL1, DPYSL2, STARD13, TTN, EPB41L2, GPI, LGALS2, HNRNPA0, HIRA, VPS13C, GSE1, MAX, HMGCS1, EPHB2,
CKM, FAP, KIF20A, GNG11, CLASP1, SVIL, DDIT4, MAGEA6, ITGB5, SPG11, LIMCH1, KLC1, MSRB2, HDC, NPEPPS, POLR2I, ABCC10, SLC20A1, PSMD3, BAZ2B, CEBPA, MEF2C, IFI6, PXN, TOP2A,
ATP2A2, FBXL12, IL11, ASPH, ODC1, CAPN3, ZNF266, TNNI2, PPP3R1, SMTN, PLAT, GLS, CARS2, PLXNA2, ADGRA3, FUS, PDZRN3, LEF1, CLEC7A, SYNE1, GOLIM4, QPRT, ACKR1, PER3, MYLIP,
BHLHE40, MGP, SORL1, MAP3K5, NOTCH2, STUB1, ESYT1, OSBPL3, MGST2, ROBO1, NFATC3, MAF, TSPAN8, SUN1, CD82, ZNF146, IARS2, YME1L1, RERE, WLS, CRTC3, FGL2, COL7A1, FIS1, ZFPM2,
CAB39, KDM7A, CEACAM6, MYH11, MS4A6A, SLC7A5, ARPC1B, CENPF, RNASE6, RRS1, TGFB1, ZNF692, TRIO, SEMA3C, GRB7

Down-regulated or lower (245):
ABCB1, ABLIM1, ACKR3, ADGRG6, ADGRL2, ADIRF, ADPRM, ADRB2, AK4, AKAP7, AKR1B10, AKR1C4, ALDH1A1, ANXA1, ANXA13, ANXA2, ANXA5, AREG, ARHGDIB, ARMCX2, ARPP19, ASS1, ATF3, ATG5, BACH2,
BIRC3, BLNK, BMP4, BMP7, BTG2, BTG3, CA12, CA2, CAMK2N1, CCDC91, CD38, CD96, CDK7, CDO1, CFH, CGRRF1, CHSY1, CIAO3, CLDND1, CLEC11A, COBL, COMMD8, COX7A2, CPT1A, CRABP1,
CRABP2, CREM, CRIP1, CRYBG1, CX3CL1, CXADR, CXCL2, CXCL5, CXCL8, CYB5R2, CYP1B1, DDX3Y, DEFB1, DNAJC6, DPYS, DSG3, DYRK4, E2F2, EAF2, EDN3, EEF1A2, EFNA1, EIF1AY, EMP1, ENPP4,
ERAP1, ESR1, ETNK1, ETNPPL, ETV5, EZR, F2RL1, FASN, FGA, FGB, FGFR1, FGG, FMO3, GABRP, GAL, GC, GCH1, GLDC, GOLT1B, GPX7, GRB14, GSPT2, GTPBP8, GULP1, HAL,
HBB, HEBP2, HGD, HOXC6, HSPA13, HSPA2, HYAL1, IFI27, IGFBP2, IGSF1, IL15, IL18, ISG20, ITM2C, KCNJ16, KCNQ2, KIAA0040, KLK10, KRAS, KRT13, KRT14, KRT15, KRT19, KRT23, KRT5,
KRT6A, KRT8, LBP, LEPROT, LGALS4, LSM1, LSM5, LYPLA1, MAOB, MGST3, MME, MMP7, MOCS2, MRPL39, MSX1, MT1E, MT1F, MT1G, MT1H, MT1HL1, MT1M, MT1X, MT2A, NAP1L2, NAT1,
NEBL, NELL2, NFATC4, NPAS2, NPTX2, NR1H4, NUDT11, NUP62CL, ORM1, P2RX4, PAPSS2, PCLAF, PDCD4, PDE4B, PDZK1, PECR, PFKL, PLGRKT, PNKP, PNMA8A, PPA1, PPBP, PPIF, PRKCH, PRPF4,
PSME2, PTHLH, PTX3, PYROXD1, RAB11FIP1, RAB29, RAB3B, RAB8B, RADX, RAPGEF5, RARRES2, RBM3, RBP4, RCAN1, RETREG1, RGCC, RGS2, RHOB, RPRD1A, RPS4Y1, RSL24D1, S100A10, S100A8, SASH1, SAT1,
SCGB1D2, SCGB2A2, SEC61B, SERPINA1, SERPINA3, SERPINA5, SERPINB5, SERPINB9, SF3A2, SGPP1, SLC17A3, SLC17A5, SLC2A10, SLC39A8, SLC6A8, SLIT1, SMARCA1, STAT4, STK17A, TACSTD2, TAF9, TANK, TBCA, TGIF1, THAP1,
TM4SF4, TMEM176B, TMSB15A, TNFSF10, TPD52L1, TPRKB, TRIM29, TRPM4, TSPAN13, TXNDC9, TXNL1, UGT2B15, UGT2B28, VAMP5, VNN1, VRK3, VSNL1, VTCN1, WIF1, XRCC4
